Organism: Mus musculus
Source: Enrichr library SysMyo Muscle Gene Sets
Set type: genes differentially expressed in disease samples or models against controls
Resource: http://sys-myo.rhcloud.com/

Up-regulated or higher (37):
Adh1, Alg13, Amy1, Arrdc2, Ca4, Cebpb, Cebpd, Chac1, Cish, Crim1, Dmxl2, Dusp7, Gadd45g, Grem2, Gucd1, Hnmt, Kcna5, Klf15, Lpl, Maob, Mmut, Nfkbia, Nt5dc1, Pde4b, Per1,
Plin3, Pnp, Prkcq, Rhob, Sgk1, Sh3rf2, Snrk, Sugt1, Tcim, Timp4, Tob2, Usp2

Gene set: MGS1391 Murine muscle 2d post treatment TLR4 agonist Alum v control PBS treated GSE43373
Study: GSE43373
